CRCGN013_HEPG2_24H:B03
Homo sapiens, Harmonizome dataset Carcinogenome Chemical Perturbation Carcinogenicity Signatures

DMSO perturbation at 24 h in HEPG2 (Carcinogenome)

Set type: small molecule perturbation
Association: gene-small molecule perturbation associations by differential expression of gene following small molecule perturbation
Measurement: gene expression by L1000 assay

Increased expression (12):
E2F2, BZW2, BACE2, HLA-DRA, MAP3K4, ANO1, ICAM1, JADE2, RELB, P4HTM, CCNF, TCFL5

Decreased expression (14):
ZNF586, PCNA, CCNB2, HMG20B, EGF, CDC25B, TSEN2, CDKN1B, MRPS2, HLA-DMA, ZNF134, PRPF4, SLC7A5, FAM13A
